# CRCGN010_HEPG2_24H:N03

Organism: Homo sapiens
Source: Harmonizome dataset Carcinogenome Chemical Perturbation Carcinogenicity Signatures
Set type: small molecule perturbation
Association: gene-small molecule perturbation associations by differential expression of gene following small molecule perturbation
Measurement: gene expression by L1000 assay

dimethylnitrosamine 9.95 um perturbation at 24 h in HEPG2 (Carcinogenome)

Increased expression (66):
CHMP6 AMDHD2 DYNLT3 MAPKAPK5 LOC122526780 CSK CHN1 DIPK1A NOTCH1 GSTZ1 DNAJB2 CYCS TIMM22 GFOD1 HLA-DMA MAMLD1 TIAM1 CPSF4 CTSL MYLK PHKG2 NT5DC2 CEBPZ PDLIM1 IDE
MICALL1 SFTPB ZNF274 CCDC86 PLEKHJ1 MICAL3 BNIP3 DDX42 TBX2 VPS45 TGFBR2 ENPP2 CASP3 CASC3 GSAP GSTA4 TRAP1 FIS1 NIPSNAP1 IL36RN PMM2 DNM1L ARMCX4 VGLL3 HSPA8
PLCB3 TTC21B MSRA STX4 BUB1B FBXO40 PCBD1 NISCH ATP6V1E1 SOCS2 SRC CDC25B INPP5F MMAB ABCF1 MAP3K4

Decreased expression (69):
PKIG, SLC35F2, GOLT1B, CDKN1B, CCNB2, SCAND1, HSD17B11, TM9SF2, IARS2, ZW10, TLR4, CDC20, LDHD, TARBP1, PPP2R3C, CHEK1, DDIT4, CCNB1, RFC2, LSM6, AGL, HERPUD1, HAT1, PRCP, CAB39,
NUP93, ZMIZ1, EAPP, MTFR1, XPNPEP1, NR2F6, THAP11, ADI1, CNDP2, SQOR, SLC35A3, HSPA1A, CCNH, ANXA7, PTPN1, GLOD4, TBPL1, G3BP1, GNAS, UBE2C, TM9SF3, UBQLN2, ZNF586, PSMG1, RRP12,
ELAC2, HYOU1, CRYZ, MYBL2, KIFBP, NGRN, ISOC1, ENOPH1, TCERG1, ANXA1, RXYLT1, RAB21, PSMB10, ITGB1BP1, CTDSP1, HACD3, CARMIL1, CAPN1, RUVBL1
